Organism: Homo sapiens
Source: Enrichr library LINCS L1000 Chem Pert
Set type: genes differentially expressed after treatment with a drug or compound
Resource: https://clue.io/

Up-regulated or higher (106):
- ST8SIA3 (ST8 alpha-N-acetyl-neuraminide alpha-2,8-sialyltransferase 3)
- TCF21 (transcription factor 21)
- SLC11A2 (solute carrier family 11 member 2)
- NDUFS3 (NADH:ubiquinone oxidoreductase core subunit S3)
- ADGRG1 (adhesion G protein-coupled receptor G1)
- ITGB1BP1 (integrin subunit beta 1 binding protein 1)
- UBE2A (ubiquitin conjugating enzyme E2 A)
- EZR (ezrin)
- UBR7 (ubiquitin protein ligase E3 component n-recognin 7)
- ELAC2 (elaC ribonuclease Z 2)
- ALG12 (ALG12 alpha-1,6-mannosyltransferase)
- OSBPL7 (oxysterol binding protein like 7)
- NUP133 (nucleoporin 133)
- KCNF1 (potassium voltage-gated channel modifier subfamily F member 1)
- DLD (dihydrolipoamide dehydrogenase)
- CEBPZ (CCAAT enhancer binding protein zeta)
- KCNN2 (potassium calcium-activated channel subfamily N member 2)
- KNG1 (kininogen 1)
- ZNF629 (zinc finger protein 629)
- NSG1 (neuronal vesicle trafficking associated 1)
- DDX19A (DEAD-box helicase 19A)
- ANGPT2 (angiopoietin 2)
- ZNHIT1 (zinc finger HIT-type containing 1)
- JUN (Jun proto-oncogene, AP-1 transcription factor subunit)
- ITGA2B (integrin subunit alpha 2b)
- CCKBR (cholecystokinin B receptor)
- CCND1 (cyclin D1)
- PRPSAP2 (phosphoribosyl pyrophosphate synthetase associated protein 2)
- HAVCR1 (hepatitis A virus cellular receptor 1)
- TAF5 (TATA-box binding protein associated factor 5)
- ZRSR2 (zinc finger CCCH-type, RNA binding motif and serine/arginine rich 2)
- PPIC (peptidylprolyl isomerase C)
- ITPR1 (inositol 1,4,5-trisphosphate receptor type 1)
- EXT1 (exostosin glycosyltransferase 1)
- ZNF93 (zinc finger protein 93)
- TANC2 (tetratricopeptide repeat, ankyrin repeat and coiled-coil containing 2)
- PAGR1 (PAXIP1 associated glutamate rich protein 1)
- TALDO1 (transaldolase 1)
- ICAM2 (intercellular adhesion molecule 2)
- ADRA1A (adrenoceptor alpha 1A)
- CBLL1 (Cbl proto-oncogene like 1)
- KCNJ12 (potassium inwardly rectifying channel subfamily J member 12)
- DEFB1 (defensin beta 1)
- ZNF821 (zinc finger protein 821)
- PPFIBP2 (PPFIB scaffold protein 2)
- BABAM2 (BRISC and BRCA1 A complex member 2)
- SNHG20 (small nucleolar RNA host gene 20)
- DUSP14 (dual specificity phosphatase 14)
- ATXN10 (ataxin 10)
- ADAMTS8 (ADAM metallopeptidase with thrombospondin type 1 motif 8)
- GABBR2 (gamma-aminobutyric acid type B receptor subunit 2)
- MTMR7 (myotubularin related protein 7)
- HNF4A (hepatocyte nuclear factor 4 alpha)
- OR10J1 (olfactory receptor family 10 subfamily J member 1)
- ZNF839 (zinc finger protein 839)
- CCND2 (cyclin D2)
- ARID4B (AT-rich interaction domain 4B)
- LILRB3 (leukocyte immunoglobulin like receptor B3)
- GATA2 (GATA binding protein 2)
- GABRG2 (gamma-aminobutyric acid type A receptor subunit gamma2)
- COCH (cochlin)
- HESX1 (HESX homeobox 1)
- IGF1R (insulin like growth factor 1 receptor)
- HIF1A (hypoxia inducible factor 1 subunit alpha)
- PPIA (peptidylprolyl isomerase A)
- BLTP2 (bridge-like lipid transfer protein family member 2)
- ZNRF4 (zinc and ring finger 4)
- NPRL3 (NPR3 like, GATOR1 complex subunit)
- NFKBIA (NFKB inhibitor alpha)
- SEC63 (SEC63 protein translocation regulator)
- ZP2 (zona pellucida glycoprotein 2)
- POU4F2 (POU class 4 homeobox 2)
- NR2E3 (nuclear receptor subfamily 2 group E member 3)
- DUSP7 (dual specificity phosphatase 7)
- LPAL2 (lipoprotein(a) like 2 (pseudogene))
- DPF2 (double PHD fingers 2)
- IL16 (interleukin 16)
- HTR5A (5-hydroxytryptamine receptor 5A)
- PATJ (PATJ crumbs cell polarity complex component)
- ATN1 (atrophin 1)
- PEBP1 (phosphatidylethanolamine binding protein 1)
- AQP9 (aquaporin 9)
- ENTREP3 (endosomal transmembrane epsin interactor 3)
- PWP1 (PWP1 homolog, endonuclein)
- BCKDHB (branched chain keto acid dehydrogenase E1 subunit beta)
- IFNGR1 (interferon gamma receptor 1)
- XK (X-linked Kx blood group antigen, Kell and VPS13A binding protein)
- ITIH3 (inter-alpha-trypsin inhibitor heavy chain 3)
- RB1 (RB transcriptional corepressor 1)
- ANKRD2 (ankyrin repeat domain 2)
- CDK2AP1 (cyclin dependent kinase 2 associated protein 1)
- CEP104 (centrosomal protein 104)
- KARS1 (lysyl-tRNA synthetase 1)
- ELF5 (E74 like ETS transcription factor 5)
- ZPBP (zona pellucida binding protein)
- IL13RA1 (interleukin 13 receptor subunit alpha 1)
- DTNA (dystrobrevin alpha)
- DHX38 (DEAH-box helicase 38)
- PTPN21 (protein tyrosine phosphatase non-receptor type 21)
- ZNF84 (zinc finger protein 84)
- POLR1HASP (POLR1H antisense, pseudogene)
- PCLAF (PCNA clamp associated factor)
- TCF20 (transcription factor 20)
- HNRNPA3 (heterogeneous nuclear ribonucleoprotein A3)
- RPL23AP7 (ribosomal protein L23a pseudogene 7)
- NRXN2 (neurexin 2)

Down-regulated or lower (89):
ACTG1 DNAJC4 HOXB8 CMAS NCK2 CIB2 DRD1 ABCA5 TIPARP ACSBG1 DPT CD164 KCNA10 NFKBIE IKBKE DNAH17 CPNE6 GP9 AKR1C3 PRB1 EXO5 RBMS2 ARID1A BTG3 ALOX5AP
PSMC6 DHRS2 FAM149B1 ASGR2 ALX3 ATP2B1 SCARB1 CD3E ARHGAP25 FFAR2 ATF2 ASAP3 PNMA2 ACADL GOLGB1 DCHS2 ADARB1 FAM120A BNIP3 LHX1 BIN1 NOP14-AS1 CD81 GAPDH SLITRK2
HIC2 NMT1 GHITM ADIPOR2 AKT3 ZSCAN18 IL6ST PTK2B BLK APOC4 ADCK2 CASP2 BDH2 ZSCAN2 GTF2H4 ANK1 CYLD ATP2B3 CEP83 NR3C1 B3GALT2 CDKN1C CDADC1 DCUN1D4 DAXX
BMP15 TOR1A LRRC14 CD163 CSTF1 ASPH COPS8 CCHCR1 NALF2 RRAGA CCDC25 AMDHD2 BCL2L1 CXCL13

Gene list: CPC019 A549 6H-BRD-K71554540-10.0
